Organism: Homo sapiens
Source: Harmonizome dataset CMAP Signatures of Differentially Expressed Genes for Small Molecules
Set type: small molecule perturbation
Association: gene-small molecule associations by differential expression of gene following small molecule perturbation
Measurement: gene expression by microarray

Increased expression (99):
AIF1 ANGEL2 AOPEP ATG10 BMERB1 BMPR1A CA8 CD59 CDH6 CEP41 CLCN4 CLIP2 COPZ2 CRYL1 DCAKD DNM3 DPYSL3 DTNB DVL2 EDAR EFNA3 ENG ENTPD6 FAM3A FAS
FBXO4 FCMR FER1L4 FOXN2 GAL3ST4 GNA11 GNRH1 GPR15 GULP1 HABP4 IDH3G IDS INO80B KHDRBS3 LLGL1 MAST2 MC2R MCC METRN MMP3 MYL10 NDUFA2 NEFH NF2 NLRP1
NOS1 NPFFR1 NR2E3 NUDT18 NUP160 NUP188 OTUB1 PDLIM7 PI4K2A PIK3IP1 PML PORCN PRSS22 PTCRA PTPRH PTPRN2 RAD51B RBFOX2 RFX2 RGS5 RPS6KA4 S100A1 SAMD4A SCARB2 SERINC5
SETD1B SGCG SGPP1 SLC16A5 SLC17A7 SLC25A23 SLC37A4 SPHK1 SPTLC2 SRR TESMIN THAP3 TIAM2 TLN2 TMEM120B TRAF4 TREML2 TRPC4 VAV2 ZNF174 ZNF177 ZNF574 ZNF696 ZNF771

Decreased expression (100):
- ACTR3B (actin related protein 3B)
- ADGRG2 (adhesion G protein-coupled receptor G2)
- ANKRD2 (ankyrin repeat domain 2)
- APOBEC2 (apolipoprotein B mRNA editing enzyme catalytic subunit 2)
- BAAT (bile acid-CoA:amino acid N-acyltransferase)
- BICRA (BRD4 interacting chromatin remodeling complex associated protein)
- BNC2 (basonuclin zinc finger protein 2)
- C3orf18 (chromosome 3 open reading frame 18)
- CARTPT (CART prepropeptide)
- CASZ1 (castor zinc finger 1)
- CD70 (CD70 molecule)
- CDR2L (cerebellar degeneration related protein 2 like)
- CELP (carboxyl ester lipase pseudogene)
- CLCN2 (chloride voltage-gated channel 2)
- CLEC2D (C-type lectin domain family 2 member D)
- CPNE7 (copine 7)
- DDN (dendrin)
- DNMT3B (DNA methyltransferase 3 beta)
- EGR2 (early growth response 2)
- EHMT1 (euchromatic histone lysine methyltransferase 1)
- EXOSC1 (exosome component 1)
- FGL1 (fibrinogen like 1)
- FJX1 (four-jointed box kinase 1)
- FMOD (fibromodulin)
- FZD6 (frizzled class receptor 6)
- GALE (UDP-galactose-4-epimerase)
- GJA9 (gap junction protein alpha 9)
- GPX2 (glutathione peroxidase 2)
- H3C8 (H3 clustered histone 8)
- HAAO (3-hydroxyanthranilate 3,4-dioxygenase)
- HOXA4 (homeobox A4)
- HOXC8 (homeobox C8)
- HP (haptoglobin)
- HROB (homologous recombination factor with OB-fold)
- IFT70A (intraflagellar transport 70A)
- INO80D (INO80 complex subunit D)
- ITGA10 (integrin subunit alpha 10)
- KCNMB1 (potassium calcium-activated channel subfamily M regulatory beta subunit 1)
- KCNS1 (potassium voltage-gated channel modifier subfamily S member 1)
- KIF3A (kinesin family member 3A)
- LIMD2 (LIM domain containing 2)
- LOC729164
- MAGEF1 (MAGE family member F1)
- MAPK3 (mitogen-activated protein kinase 3)
- METTL25B (methyltransferase like 25B)
- MINAR1 (membrane integral NOTCH2 associated receptor 1)
- MOGS (mannosyl-oligosaccharide glucosidase)
- MRAS (muscle RAS oncogene homolog)
- MTNAP1 (mitochondrial nucleoid associated protein 1)
- MXD3 (MAX dimerization protein 3)
- MYO5C (myosin VC)
- MYOZ3 (myozenin 3)
- NECTIN2 (nectin cell adhesion molecule 2)
- NKX3-2 (NK3 homeobox 2)
- NSUN6 (NOP2/Sun RNA methyltransferase 6)
- P2RY6 (pyrimidinergic receptor P2Y6)
- PACC1 (proton activated chloride channel 1)
- PADI2 (peptidyl arginine deiminase 2)
- PCDH12 (protocadherin 12)
- PCDHGB5 (protocadherin gamma subfamily B, 5)
- PDGFRL (platelet derived growth factor receptor like)
- PDLIM1 (PDZ and LIM domain 1)
- PECR (peroxisomal trans-2-enoyl-CoA reductase)
- PIK3R2 (phosphoinositide-3-kinase regulatory subunit 2)
- PLPPR3 (phospholipid phosphatase related 3)
- PPP1R13B (protein phosphatase 1 regulatory subunit 13B)
- PPT2 (palmitoyl-protein thioesterase 2)
- PRAF2 (PRA1 domain family member 2)
- PRICKLE3 (prickle planar cell polarity protein 3)
- RANBP17 (RAN binding protein 17)
- RELB (RELB proto-oncogene, NF-kB subunit)
- RETN (resistin)
- RHBDF1 (rhomboid 5 homolog 1)
- RND1 (Rho family GTPase 1)
- RNF126P1 (ring finger protein 126 pseudogene 1)
- SCG5 (secretogranin V)
- SETD1A (SET domain containing 1A, histone lysine methyltransferase)
- SIGIRR (single Ig and TIR domain containing)
- SLC25A22 (solute carrier family 25 member 22)
- SLC35F6 (solute carrier family 35 member F6)
- SOX12 (SRY-box transcription factor 12)
- ST7L (suppression of tumorigenicity 7 like)
- STAG3L4 (STAG3 cohesin complex component like 4 (pseudogene))
- STX1A (syntaxin 1A)
- TAB1 (TGF-beta activated kinase 1 (MAP3K7) binding protein 1)
- TAGLN (transgelin)
- TCTN2 (tectonic family member 2)
- TESK1 (testis associated actin remodelling kinase 1)
- THEM6 (thioesterase superfamily member 6)
- TMEM53 (transmembrane protein 53)
- TRPV1 (transient receptor potential cation channel subfamily V member 1)
- TRPV6 (transient receptor potential cation channel subfamily V member 6)
- TUT1 (terminal uridylyl transferase 1, U6 snRNA-specific)
- UAP1L1 (UDP-N-acetylglucosamine pyrophosphorylase 1 like 1)
- UBE2NL (ubiquitin conjugating enzyme E2 N like (gene/pseudogene))
- VEGFB (vascular endothelial growth factor B)
- VPS33A (VPS33A core subunit of CORVET and HOPS complexes)
- WDR33 (WD repeat domain 33)
- ZFHX2 (zinc finger homeobox 2)
- ZNF549 (zinc finger protein 549)

Gene set: Prestwick-984-2903
